Organism: Homo sapiens
Source: Enrichr library RummaGEO DrugPerturbations 2025
Set type: genes differentially expressed after treatment with a drug or compound
Resource: https://rummageo.com/

Up-regulated or higher (1516):
NBR1, BLOC1S6, LY96, PRICKLE1, CLMP, NEBL, SCPEP1, ADIPOR1, ZNF260, UQCRB, EGFL7, MPV17, SNCB, GTPBP2, MORN4, IPO13, FAM9B, GLB1, PHF23, ALDH1L2, DCTN4, EPAS1, CHGB, OSMR, CLCN6,
PHTF2, ZNF197, TIMP1, PORCN, PLPP7, ACO1, PRG2, STOM, SNED1, HSPB8, CHPT1, EXOC2, PBX1, TNFSF9, TPBG, LYSET, COX20, NCSTN, UPP1, CLN8, RPP25, INHBA, HSD17B7, IL6, TMED7-TICAM2,
STARD4, CALCRL, MVK, KHNYN, OAT, METAP2, MCOLN3, MAPK8IP2, ZNF548, ARHGEF6, UAP1L1, TMEM120A, NDUFAF4, BHLHE40, FTH1, ZNF470, ITGA5, ERRFI1, KCNMB1, CNIH3, DRC8, STING1, RNF144B, PCDHA5, HSD17B14,
PLOD3, RHCG, NOL3, RC3H2, PLBD1, DUSP22, ZNF28, SH2D5, DZIP1, HORMAD1, NOCT, UTRN, CLTA, TM7SF2, PLD3, ZNF608, ZNF181, TMLHE, DNAJB9, GATA5, RIPOR3, COPA, KLHL1, MSMO1, ZNF253,
ADAM28, TMEM52B, EPB41L5, SNCA, FNDC3B, SH2B3, AGPAT4, HSPA5, SLC16A13, WDR26, DDHD1, PCDHGA1, TBC1D20, CREB3L1, UBR2, ZIC1, STS, GLO1, CP, ZNF569, RBM34, VPS33A, RMND1, SFTPD, RSAD2,
NCOA4, AGTR1, WBP2, CST2, SLC19A3, SMPD1, EDEM1, ITGA2, SFT2D1, CMTM8, ATP6V0A1, SCG2, TMEM150A, HMGB3, RNASET2, CATSPERG, ATP6V1H, TRIM36, GGTA1, IDH1, LONRF3, ZNF274, GNS, NEK8, GUCY1A2,
RPS12, RRAGB, SOCS5, ZNF630, KLB, FBXO30, BCL11B, PTGS2, SKIC2, FMNL2, GPCPD1, SLC2A12, NHLRC1, CD7, CHPF, FAM216B, PWWP2B, PRRX1, FOXN3, PLCG2, SPART, QSOX2, ZNF616, POMT2, LTAP1,
NR4A3, LAMA4, SOS1, CYTH1, FLCN, CD55, PCDHB6, RICTOR, SPARCL1, ATP2B4, CDHR1, P2RX4, UNC5D, BRF2, TOMM6, PCDHB8, MXD1, PTPRN2, AFF4, ACP7, P4HA1, RAB22A, ABCA5, TCTN3, PLEKHG6,
PDP2, RNF125, LIF, ENSA, LRRC36, SLITRK6, MFSD12, KLF11, CATIP, IGF2R, LYRM2, CHMP1B, DUSP6, MRS2, TMEM144, THEM4, PCMT1, CSAG3, AARS1, IFI44, VGF, CERS1, ITM2B, ACSM6, VEGFA,
CCNB1IP1, NTSR1, TSPYL1, CFH, ROBO1, ZNF547, AMN1, PHF20, TRPM7, HCN2, CX3CL1, SLC43A3, CCL5, SLC2A6, ACP5, ASS1, TNFRSF10A, LIN7A, DICER1, AKIRIN1, BOD1, CDC42BPA, RABGGTB, EIF2S2, TRDN,
NPTX1, CCNJL, HCAR1, MCRIP1, AQP3, CST1, RHOBTB3, GLIPR1, FABP6, SHC1, SLC35B2, FOXRED2, UQCC6, IGSF10, ABT1, MAPK6, MPPE1, ADAM12, HMGCR, S100A9, RUNX3, SLC46A3, NOX1, HLA-E, TRIB3,
IFITM3, PCBP3, MTX1, PCSK9, HAS2, CSF1, ANTXR2, SMG7, CDC50A, CPQ, DNAH14, IRF2BPL, ZNF583, PDE6A, FASN, SPAG4, ZNF318, C6orf120, DHCR7, RNF24, ADAM11, ENC1, CHGA, PITPNC1, BLOC1S3,
CD109, FAM174A, CETN2, ZNF850, SCAMP3, ZIM3, MMP17, DPYSL2, KCNAB2, ERN1, ID3, TMEM131, NTS, TATDN3, KCNQ3, ZNF529, MMP2, UBE2M, PXK, ADAMTS12, PLPP6, ADAM22, AGMO, PPIC, BPIFA1,
SIPA1L2, ZNF829, ACSL1, LPIN1, HINT3, TMEM63C, SNX2, SLC66A1, ELOVL5, APOC1, SPTSSB, PCDH17, PLOD1, LRP3, TMEM205, AMPD3, DOK5, KLHDC7B, ITSN2, GREM1, HSD17B12, ARMCX6, NDUFA8, SENP5, MARS1,
TANC1, NRN1, WIPI1, CPT2, WSB2, SLC38A2, MGST3, SLK, ZSCAN18, TRIM62, RAB3IL1, PTGR1, CLN3, INPP5F, NR2F6, GNAL, ITSN1, HMGCS1, LAMP2, SSR2, LRP12, TMEM135, CD53, TCEAL9, HDAC9,
HDDC2, B4GALNT3, NOMO1, TMEM97, DIPK1A, TOB1, ZNF761, GYG1, NME8, ABHD4, LHFPL3, MIDEAS, DACT3, CLTC, SLC38A12, CMTR2, KCNJ6, NAB2, MRPS15, ZFYVE1, RARS2, ZNF44, CSTB, ATP6V1E1, LAMC1,
CPEB1, FOXK2, SLC27A5, TMEM156, PIP4P1, DNASE2, OLR1, COPRS, C5AR1, GABARAPL1, FTL, DIO2, PNKD, GRINA, EBF1, SOBP, ADCY5, ZNF738, NAGLU, TSPAN16, CXXC1, SLC29A2, ANGPTL2, SIDT1, COX7A2,
EMC1, UBAP2L, ATP6V0D2, PTPRE, SMOX, ENTREP3, RNF14, GBA1, C1orf210, BCHE, ANKRD29, PEX7, DNAJC18, PCDHA12, LOC102724560, DSPP, CTSO, VDAC2, MANBA, ACOX1, GTF3C6, TBXA2R, FBXO10, RTL5, C6orf89,
COL6A1, ATOSB, E2F3, CYBRD1, ISG20, GBE1, SOX21, TMEM71, HSPA9, CPE, LIFR, SSTR2, HOXB2, PRNP, POPDC1, NRG4, BNIP3L, RTCA, RNF2, RNF10, ERP44, ACACA, METTL21A, GPR141, INSYN1,
TPCN1, STAT1, RIMS2, MLLT11, PEDS1, LUM, SLC17A5, NDUFAF2, FYN, MYDGF, SLITRK5, OSBPL1A, EREG, SYDE2, PCDHAC1, GINM1, AVPR1A, OASL, CYB5B, PFKFB2, PRKCH, ASPH, IL17D, FAM50B, RTN4RL2,
PTPRH, PTPRM, BCL2, PRDM13, LAMTOR5, DPM3, TMEM147, IRX3, CCDC90B, TXNRD1, SLC17A7, CBFA2T2, CDPF1, IL4R, SLC25A27, SCML1, SDHC, PARM1, H2AC6, SFTPB, RFLNB, ARLN, TMEM117, MIA3, STIM1,
ZNF420, RNFT1, ZNF502, RPS25, GTF2H5, HDAC2, RAB11FIP4, RAB7A, MAP6, NQO2, ADAM23, HEG1, UBAP1, SUSD2, GGPS1, PCYOX1, TMEM181, EGLN2, TMEM161B, ZNF518B, DOCK4, NR2F1, AFG1L, PRTG, APOL1,
SLC4A11, BACE2, TLCD1, SPIRE1, SEC22C, ELOVL4, KIAA1549, NPC2, SWT1, TUBE1, ZSWIM8, LDAH, RNF130, GRHL3, PRKAB2, CTDSPL, LMBR1, MAP1LC3B, CTSB, NUPR1, ADM2, BMP2, SLC1A4, CREG1, ABCA3,
UNC13A, ABHD17C, GALC, SLC6A8, CLCN4, DLK2, ITGB3, MCOLN1, AP1M2, WDR17, RAD51D, LRP10, PEPD, ANK2, CPT1C, ZNF91, FILIP1, GRID2, RBCK1, ACLY, ZNF816, TDRKH, ARHGEF9, ASAP3, RIOK3,
MTHFR, SMPDL3A, OSGIN2, TOR1AIP2, ITGAV, SLC16A6, GOLT1A, NKIRAS1, PCDHA10, TOMM40L, XPOT, ZEB2, CHKA, SLC20A1, ANKRD30A, FDFT1, ACD, MFHAS1, TMEM60, CRYGN, MDK, ZNF880, ARL15, TPRG1L, KDM5B,
SLC38A7, AMIGO2, ZNF570, MGAT4B, EIF2D, POMGNT1, ATP6V1F, TGFB2, LRIF1, ORAI3, SENP6, ZNF571, IFIT1, SLC25A3, PEX19, NEMP1, MVD, SLC2A3, P2RX5, RDH11, BARX1, PRKCSH, NRDC, COL15A1, RPL23A,
KIAA0319, APOO, FLVCR1, ZKSCAN3, BCAT1, IER2, ZNF304, ANPEP, PIK3IP1, RFX5, ESCO1, ST3GAL5, TXN2, ASCC3, NOMO3, RAI14, SLC39A8, ZNF322, PTGES, LIPG, SYNRG, RDH10, NIPA1, MBLAC2, SMAP2,
PELO, ATF6B, PGM5, ATP10D, MMP1, STC2, TDP2, PARP8, TIMM10B, FBXO27, SLC43A1, GLYAT, NETO1, PCDHGC3, PTEN, UFL1, ULBP1, ATP6V1C1, CHCHD10, TMEM178B, ZFAND3, HSF2, ACSL4, LIN28B, GPNMB,
NHSL1, VAT1, COL5A2, USP32, ABL2, NAP1L1, TXLNB, F2RL2, GAD1, PSAT1, TRIM27, KIF20B, PLEKHA8, FZD4, AHCYL2, RABEP1, EXT2, PLIN4, WDR81, PEX3, HYOU1, TTC7B, TNIK, DHX36, IFIT2,
RENBP, HABP4, TCEAL4, IER3, NUDT9, CLCN7, IARS1, PLEKHA2, PARP11, ARHGAP31, PGM3, LAMP1, BSG, MOSPD2, ERG28, SPG21, EVI5L, BLTP3A, SLC1A3, CDH19, LRP5, RNF146, SMIM31, SOAT2, RBMS1,
DDIT4, CDIP1, PLEKHM1, SAMD5, ZNF582, ZNF506, ACAD11, IFI35, GJA1, SFRP5, GDF15, COX6C, SQSTM1, NUDT19, NSMCE2, MICA, SC5D, CADM3, CACNA2D1, TFRC, GMNN, PEG10, ZUP1, SLC25A13, AZIN2,
RIMS4, KIAA0513, OXA1L, EAF1, HERC5, ADIPOR2, DMXL2, LYNX1, IDI1, ZNF284, M6PR, SWAP70, REPS1, TWIST1, SLC16A14, TSC22D3, HEXA, ZNF71, AP3B2, RASD1, KIF16B, HIVEP2, ZNF614, F2RL1, NAT8,
ALS2, PPARG, DENND10, PTDSS2, SOD2, RHOQ, ALDOC, SLC6A17, ACBD3, PDE4B, SERINC1, FYB1, PTPN12, CECR2, PRKCB, PCK2, MAN2B2, LMCD1, DMRTA1, TBX15, CUL4B, NAGK, KIF1A, MTX3, GPR137B,
AKAP12, RAB29, HOXB8, CD68, CBLN3, SERAC1, SCRN1, ICAM1, NSDHL, PHGDH, CCSER2, SLC2A13, MUSK, FZD8, CYB5R1, RAB26, NPC1, TOR3A, LRP8, ECHDC1, RUNX2, LGALS8, BRPF3, COA6, ZFP30,
CYP51A1, CHRDL2, HYAL4, PIP4P2, ENTPD5, ACACB, SNAI1, GLCCI1, PTP4A2, CRACD, DLL4, PHLDA1, COL12A1, NIT2, LONP1, PRPSAP2, MYO6, ZNF37A, NMD3, EXOC8, ZNF418, SFTPC, EDARADD, NATD1, ZCCHC24,
GALNT11, VPS18, ZNF350, PYCR2, SNX9, CPT1A, RCBTB1, TRAF3IP2, SLFN5, SLC26A2, NCOA7, FUCA1, SOCS3, TOMM7, BHLHE41, LPCAT2, H4C15, BEX4, MINPP1, HPS1, SERPINI1, HTRA1, LBHD1, TRIM11, ZNF329,
HS1BP3, HOXB9, PPP1R3B, ZNF114, ASAH1, BMP7, H2BC5, TSC1, NT5C2, OSGIN1, LYPD6B, PRSS35, ZDHHC9, SLFN11, MEF2D, BICDL1, RGL2, PLA2G4C, CD46, CABLES2, SPATA2L, CA8, MPPED1, TMEM126B, ZNF391,
AKNA, PPEF1, SIL1, CD63, OPTN, EIF1, MFSD11, HOMER2, SCD, HOXC8, ZNF84, GUCY1A1, HPS4, GRN, H3C7, HOXD11, CADM2, FAM135A, IDO1, DNAJB6, ETV5, SRR, SCARB1, BAG6, CUTA,
NUDT14, FNIP1, BORCS6, LYN, ZNF268, CHCHD4, APLP2, CEBPB, PHYH, ZNF804A, ZNF85, MMAB, DDTL, PATL1, ITPR2, PI4K2A, RING1, ZFP28, HTR1B, PPP1R15B, SMCR8, HAX1, FAM133A, MAOA, ATP6V1G1,
DPP7, MILR1, CIMAP1D, GREB1, GPC6, SLC16A3, CAMSAP2, CHAC1, WIPF3, NR1H3, UVRAG, CES1, CCDC69, ATP6V1D, CTSA, VIPR1, YPEL5, RNASEK, AHCTF1, MGAT4A, FBLN2, TLCD2, ZNF736, NARS1, CD99L2,
TFPI, GALNS, LZTS1, ARHGEF7, INSIG1, EIF5A2, SYP, DRC10, KLHL5, NOMO2, CLIP4, DNER, FNBP1, QSOX1, PIP5K1A, EYA4, P2RX3, TMEM130, ZNF382, ATP6V1A, ZNF607, CLCN5, ANKRD55, RPS6KC1, WDFY2,
ETV4, SLC19A2, NPRL3, PKIB, SEC63, VIT, DUSP4, TMEM192, HADHA, DOLK, SCO2, SLCO4C1, NKD2, ATP6AP1, PTPRJ, ETV3, SLC8A1, SLC9A7, H2AC19, ATOSA, HHIPL2, DBI, MPZL1, GPR37, SLC6A14,
VPS26C, CGAS, KRTAP4-4, USO1, GIPR, FAM8A1, ANGPTL4, PHF1, PSEN2, ZNF160, ZNF432, PIM3, ZNF875, CD38, PCDH1, ID4, SNX3, SARS1, ATP6V0B, TENT5A, TDO2, ZNF222, DOC2B, EFNA5, LBP,
ZNF561, BEST1, PLPPR2, SMIM29, NR0B1, KDSR, ACOT13, LRPPRC, CCNG1, BTN2A1, ITM2A, SVIL, ZNF790, XK, EEF1A1, KYNU, NTPCR, PLBD2, SGTB, KLHL30, TUSC1, LIN7B, ADAMTS2, HMGXB3, NABP1,
EIF3E, SNAI3, FAT4, PFKM, ADAM15, S100P, SPAG9, ALAS1, ARHGAP9, COQ10B, HMGCL, GOLM1, STN1, OSBPL6, SRXN1, NQO1, GPX4, QPCTL, SPATA45, TMIGD2, CEMIP, HEXB, CTSC, GATA2, UBE2Q1,
HEBP2, EPHA6, SPIRE2, ZNF724, SLC38A6, RNF185, ERO1B, PGAP6, UBASH3B, TBC1D9, DYSF, NUDT3, SNTA1, SNCG, MGST1, CEACAM1, RRAGC, SLC36A1, SNX30, RAB32, TMEM231, ADGRV1, SPRY4, CAMLG, XKRX,
MCTP1, ZFYVE26, DHCR24, C17orf58, NAMPT, ATP6V1B2, CD302, ADGRF4, ITPKB, PIK3C2A, EPOR, TMED3, APOE, SNTB1, CXCL17, RAB4B, PDE7B, DRC9, ADSS2, ARL8B, TP53INP1, NFE2L1, ZNF229, ELL2, ENPP4,
KCNJ2, SLC16A4, FBXO9, NTN1, GOLGA7B, ZNF345, PCOLCE2, FNDC3A, LITAF, PHOSPHO1, CDCP1, UFC1, CHFR, C1S, ERICH2, CASTOR1, CHRFAM7A, IFIT5, ZNF354C, DDAH2, STXBP1, CCN3, NBPF10, TESC, SLC25A37,
ZNF544, DDIT3, CRISPLD1, GPATCH2L, PAG1, ZNF773, BCL9, CD69, CNRIP1, GYG2, SGPP2, CLEC1B, SLC50A1, NTN4, COXFA4L3, LMBRD1, MOSPD1, CIMAP3, KMO, SUN1, CMAS, GAPVD1, PLIN2, ACSS2, SLC37A3,
INTS3, ITM2C, DENND4C, GPRC5C, WSB1, DIP2B, GM2A, SNN, H2BC21, SDR16C5, IFNGR2, SYT8, E2F6, EPHA5, SQLE, LIPH, ITPKC, ST3GAL1, NCR3LG1, MAP3K4, CCDC92B, TMEM278, DIRAS1, POPDC3, HPS3,
P2RY1, ESD, SLC25A1, TAPBP, IFI30, STC1, CPNE8, WASHC2A, EMC7, ZNF527, SYNPO, DMBT1, OTOA, ECH1, IFRD1, AHR, GSK3B, WASHC2C, ARHGEF2, INSR, FGR, CABLES1, ZNF585B, SHOX2, ZNF136,
POMP, MYH14, YARS1, PCDHB16, CYP39A1, MERTK, THAP8, ARSG, DELE1, TULP4, DOCK7, SPHK1, AIG1, PNPLA3, IL6ST, ADAR, FABP4, MAP3K8, MID1IP1, NPR1, MKNK2, CTSL, BLVRB, ZNF585A, STX3,
RPS23, SLC25A23, PRUNE2, ZNF404, NRSN2, COX7C, OAS2, MICB, GTF2H1, ADGRG2, MFSD1, COX7A2L, LRMDA, ZNF841, ADAMTS3, STXBP5L, NME4, KCTD20, NBPF15, KIAA1191, SLC25A30, CYSTM1, RAB9A, SYNPO2, RAB5B,
CHRNA9, LUZP1, EVI2A, TMEM268, RABGAP1L, VAX1, FAM219A, OGFRL1, AFDN, CLDN12, ACOT1, PCYT2, NPHS1, ZNF726, SGK3, LURAP1L, KCNE4, VEGFC, SLC11A1, B4GALNT1, TEX15, EPG5, VPS41, DLGAP3, LAGE3,
MXRA7, MXI1, FADS2, PCDH9, GPR15, GNG11, SPRING1, TMEM164, ABRACL, LEMD2, PLLP, FAM171B, TAF7, HMOX1, FRMD8, PRDM16, SLC25A33, CERS2, BTBD9, CREM, UQCC2, LGI4, SOAT1, ELOVL6, TOLLIP,
VEGFB, CITED2, MATK, FZD7, SYNM, ZFP82, PPM1E, TXNDC16, GARS1, SCARB2, GUCY1B1, VWA1, RCAN1, LOC112694756, SLC6A6, TACR1, ERO1A, GLMP, SIRT2, SSR4, SEC11C, LGR4, F2R, PITRM1, SRGN,
SREBF2, ZNF470-DT, LRFN5, PKD1L2, TMBIM1, EIF4EBP2, RPS18, PANK3, KDM3A, RRAGD, MOGS, SAT2, IFIT3, RAB3GAP2, PRDX4, ZNF549, ZNF568, KDR, SEMA3A, NIBAN1, ATF4, SMTNL1, NOX5, RAB24, STX6,
LONRF1, DNASE1L1, CNTN5, TRPV2, FUCA2, SH3PXD2A, MCUR1, FBN1, NLGN1, MAP9, PPFIBP1, AMDHD1, SLC38A1, PIAS3, PPT1, SCARA5, EGR1, PDE4A, CDKL2, CTSD, ZDHHC24, AACS, CYP1B1, SCGB1D1, SH3D19,
GNPDA1, STK24, IL17C, SMAP1, PIAS2, ACSL3, CD40, UGGT2, SELENOP, SH3BP5, CDC25B, ZNF605, RNF6, SFTPA2, SCAPER, CARS1, RASGRP3, BEX2, ADPRH, EPRS1, PHTF1, MGAT5, COL26A1, ZNF613, DCAF12L2,
PID1, HOXD10, AGO4, RAB6B, EVI2B, SUCNR1, SLC41A1, USP47, MFGE8, ADGRG6, OSTM1, CCNYL1, COL6A2, DTNBP1, PLOD2, EDEM3, SNAP91, USP51, ARMCX3, NALF2, GLT8D2, CNPY3, MPC2, GRAMD2B, STBD1,
FAM50A, PCDHGA2, C18orf32, FDPS, SLC35G2, LDLR, LGMN, TSPYL2, WDSUB1, FIGN, ITGA10, RAB39A, IBTK, PRXL2A, ASNS, SPX

Down-regulated or lower (1394):
KCNV1 SHH TNS3 FXYD2 PODXL2 MMP24 TFCP2L1 RUVBL2 MAP3K21 KHK DGKD RAB31 GOT2 SMARCD1 ABHD10 ARHGAP29 PXMP2 IGSF3 RNF220 MRE11 DLG5 TESMIN TMTC2 TWF2 SFRP4
TGFBR3 KCNK1 SUMO2 TMEM184A PLCXD3 MCAT TTF2 FARP2 POLA1 ELOVL2 B4GALT2 MICAL3 SLC14A1 CNNM3 EXOC3L4 RCC1 MXD3 NR5A2 NXPH2 FANCI ITGAE EGFR DIABLO SMARCB1 SPAM1
TPM1 ATXN1L METAP1 INAVA MAP7D2 SF3A3 ABCC4 ZNF22 KAT8 NCBP3 DHRS2 FGD4 FRMD4A PRPS2 RASEF RPGRIP1L SMC3 KIF18A SLC25A15 ADRA1B SPATA33 DNM1 UBFD1 CYP2S1 UBE2I
TCF7 RNF144A TSPAN15 CENPU RTTN LPAR5 DDIAS PSMA3 LCN2 VWDE TNRC6A PPIH SH2D3A TAX1BP3 ANXA4 PRSS3 ACTR1B CBX2 BUB1 BID CACNG4 FBXO21 NR3C1 PRC1 SELENBP1
CLDN2 ARAP3 XRCC3 EDAR C21orf58 TINAGL1 HNF1B SPAG5 PKP3 AAAS TMT1B DDX3Y UBR7 SFPQ CNOT11 TBC1D10B LPP GPR27 RASSF7 DOK4 SMC4 TBX3 DKK1 CCDC12 ABHD2
MCM10 ARAP2 MALT1 UBE2C NUP37 FRAS1 CASP2 GCA ARNT2 ROGDI CGB3 NOC4L PDZK1IP1 SHCBP1 HMGN2 CAMK2N1 XRCC1 CARD10 PRPF31 EXT1 SMARCA2 MALL SART3 RACGAP1 TOX3
PHYHIP RAB3B HIPK2 ZC3H4 FXYD6-FXYD2 NUDT16L1 PLCB3 TGFB1I1 PMM2 GPR161 EPS8L3 NPNT SPATS2L TRPC6 CDCA8 POLR1A SRSF2 CFAP298 A1CF WDR54 UPF1 PFAS RPS4Y1 KCTD1 ALDH4A1
LRRC26 GLYATL2 RUVBL1 EHMT1 LUC7L C1QTNF6 SLC35A5 MYH16 MANSC1 KRT18 USP9Y CSTPP1 PCSK6 DGCR2 PLCXD2 KIF22 COL5A1 PTPRS RGS3 APEX1 KIF2C BLM GTPBP8 CYP26B1 B3GNT3
CDK2AP2 SVIP CDC42EP3 TBXAS1 MYO19 KSR2 SACK1D EIF4H SCN5A NR1H4 EHBP1 STAC POU3F3 AKT1 SYBU FN3KRP TTC38 EPHB6 FGF12 PLG PKP2 COL4A6 ARHGAP23 ANK3 PRIM1
CCNB1 GINS1 SYTL4 THOC3 PSIP1 CDK11B CENPN SLC12A9 ADCY8 SHROOM3 SETBP1 ATRNL1 VGLL3 RFC5 FGFR2 CDCA5 TSPAN5 TBL3 OLFML3 BCO1 CELSR1 CORO2A TENT4A TMEM37 STX2
ARHGEF18 RAD54L ATAD2 LARGE1 AKR1C2 DEPDC7 LHX8 HNRNPA0 PKMYT1 PCLAF MRPL52 ESPL1 UNG TNK1 SEPTIN2 MYO16 TCF7L2 PARD3B FFAR4 ZNF722 MTA2 POLA2 AURKB PAPSS1 CHCHD7
RNASE1 VCAN CHAF1A CNOT1 KIF23 URB1 USP40 PDXDC1 CSMD1 ZNF516 CENPA PLS3 MACROD1 SH3GL1 HECA CIB4 FMN2 FST SKA1 IGFBP5 PLCE1 TUBB4B PLEKHA6 IGSF11 QSER1
SAPCD2 CLIP2 POLR2E ZNF488 NCAPG2 NEURL1B SIVA1 IL1R1 JDP2 HNRNPM SPTBN1 KLF5 RNF40 LSM7 GNB5 ANKS3 EYA2 LGR6 SNRPG AKAP5 SSTR5 GSDMD GLS2 NRGN METTL17
AFAP1L1 LRRCC1 HASPIN HNRNPL MCM7 KRT222 NCAPH BUB1B IGSF9 CDK6 BRCA1 ST6GAL2 UXT ANKRD2 LSAMP PHLDB1 TM4SF4 ZNF552 DEGS2 CPNE2 U2AF1 TARDBP FEN1 UTY BRD8
OBSL1 BRF1 ANXA13 KIF24 PPL SERPINF2 AFAP1L2 SYTL5 TP53 NT5C ADH6 PDE8B IFT46 SIRPA ABCD3 DMTN MUC5AC CBX1 VAMP8 EEFSEC GDA AUTS2 RAB40B KLRG2 CDH4
PCDH18 PRKCZ PPP1R1C NECTIN3 CDCA2 RASGRF2 LRRC8D SARNP PRICKLE1 MBOAT1 COL18A1 RRP1B AMBP SMAD4 PTGFRN THOP1 PCSK5 BCL2L15 TCAF1 ADAMTS16 SNRPD3 UGT1A7 RAD51AP1 RNF121 NECTIN1
IFFO2 SNORC AKR7A2 SCN9A TUBG1 CIP2A RNASEH2A INHBB IGFBP3 DYNC2I2 PDLIM1 DSN1 YWHAQ EIF4A3 SVOPL TMEM248 SRD5A1 RARB RANBP1 IAH1 NELFB MAP3K11 GAL3ST1 COL4A5 KCNMA1
NCAPH2 GYPE MCU INPP4B FA2H DPYSL3 PRR5L PITPNM1 SFMBT2 CD99 PMEPA1 KIF11 SPINK4 DCLRE1B BRIP1 CHD4 EME1 FBXO43 ACD NREP MARCHF9 LTA4H XAB2 RBPMS PCNA
PCDH10 MCM3 GMPPB TACC3 ARHGEF5 CBLN2 LMO4 TEDC2 CCDC18 TUBB6 SLX1A AGPAT3 STMN3 PTGS1 NLGN4Y PARP2 RBM10 FZR1 HR DUT PHKB COL4A1 ZWINT LYPD1 NBEA
DPYD WIPF1 ETS2 CDT1 SPATA17 NUP93 THOC6 LLGL1 JARID2 SLC23A1 ETAA1 GRK5 H1-0 MGRN1 DAPK1 KCNN4 ANKRD52 XRCC6 WDR4 HLF ARF6 KCTD17 GTPBP6 ANXA3 PPP1CA
RFT1 PREX1 GTF3C2 STK24 IL7R SLAMF9 SPATA13 SLC37A4 PELI2 KCNS3 DGKA PIEZO2 RAB3IP DHDDS MTMR1 PPARGC1A DFFB MEIOC PHLDB2 ESYT2 PLS1 SLCO1B3 BMPER HNF1A VPS72
MUC13 SDHA SETD2 NFATC2IP TUBA4A MACROH2A2 BRAT1 SGCD BOD1L1 SDR42E1 LACTB2 EMP2 GPRC5B ATP10A STK33 SLC9A2 AOPEP RAB33B FES CARMIL1 MSN TTPAL CCDC170 TALDO1 MAGEA3
SLC17A1 SORL1 CFAP298-TCP10L TMEM106C PRRX2 POLR1B PRXL2B RBL1 MYRF PARD3 DPYSL5 MSL3 PELI1 SACK1B SESTD1 C2orf15 PCBP2 EPB41L4A PDS5B MCM8 TM4SF5 RBM15B ICMT HERC3 ICE1
THSD1 TEDC1 AKAP13 MUC5B MELK CDKN2C SNX1 SPTB CCDC138 SYNGR2 ZBED5 SF3B1 PRICKLE2 NLN ZNF664 SNRPB KDM5D AURKA MN1 TRAM1 PTPN13 H2AZ2 MGLL LRAT CCNA2
KNTC1 APEH IL17RB METTL26 PSMD6 CDH19 PHF19 ELOVL7 CC2D1A TRIAP1 CRYZ PDXK PLSCR1 SMIM29 NCAPG SLC19A1 MSH6 HPDL PRPF38B GNA11 MT1X NCAPD3 GALR2 PCDHGA5 NRG1
ABCB1 KCNK5 NCAPD2 RANBP3 FYCO1 PFKFB3 ABTB3 MPG ACSF3 TFDP1 TRAPPC10 KCNJ16 UST BTBD6 WDR82 KRT80 BDNF MOB3B MVP CHRM3 ALDH18A1 GEMIN4 PARN EXOSC2 DERPC
GPX2 SMN2 BIN1 PDE1C DCLK1 RERG SCD5 PLEKHA7 MCCC2 AKR1C1 RCE1 TPX2 DDX27 GABRA3 HELLS FAM167A TOP6BL IL15 FANCC ETHE1 EIF4G2 KIFC3 CPEB2 NEDD4L RASSF6
PYROXD2 PBLD HIVEP3 CPSF3 BRINP1 BMP4 VLDLR GATA6 FAF1 SMARCD2 MCM4 SLC35F3 CNKSR2 FOXM1 ZZEF1 ZBED3 HOXB13 SRGAP2 BDH1 ITGB4 ADAMTS9 TSPAN14 JADE2 TNFSF15 MPHOSPH9
CCDC85C TPM4 BCL2L1 FMC1-LUC7L2 SEMA3B GPR39 SNRNP200 XRCC5 DDX46 CLTCL1 NOP9 PHACTR4 EZH2 CTTNBP2 UNC93B1 LRRC14 AP3B1 JMJD8 OTUB1 KIAA1549L NOL4L NEDD9 INO80E NNT RBM20
CPLX2 PSME3IP1 GRIN2B MSLN ZNF511 CDC42BPB GTSE1 UQCRC1 PTTG1 DDX23 ALPK2 ARMC5 DACT2 LRRC49 CCDC80 TANC2 APBB1IP KIF26A SZRD1 TWIST2 MAP3K1 CDC45 SULT1A3 JPT1 FBXW8
FOXF2 ARHGAP1 VOPP1 SETD1A NOC2L CA12 NPPC PLXNB1 ALYREF CLSPN FANCD2 CPM MYO5B LMNB2 RBM4 RASSF2 H2AX SYT6 OSBPL10 ARPP21 GRB7 SDK1 NUP88 AKR1B15 VEZF1
ADGRA2 SIPA1L3 POLE2 CMIP PSD4 PIMREG EIF3C DHODH PRSS23 NAB1 EVA1C E2F1 WDR76 APOBEC3B HNRNPA1 DNMT1 PLK1 SART1 IVNS1ABP CENPO SLCO1B1 CD44 ZNF620 MYO1A KLF12
DTYMK PRTFDC1 BCL11B CDR2L PITX2 HPRT1 UGT1A9 TRAP1 LAD1 UBTF AGAP9 ZNF469 LRRC45 PAQR4 WNT7B RELCH FOXP1 PXYLP1 WWC1 USP5 MBOAT2 HIP1 CEACAM6 ROCK2 SUPT16H
HHIP APOH LIMK1 MCM5 PRKAR1B ITPRID2 HDAC1 E2F7 ITIH5 SERPINB1 FBXO25 CD70 MYLK PAGR1 SERINC2 TP53I11 TTC9 SEMA3E STK26 PIGM RIPK4 TOP2A PGAP1 NFIA WRAP53
MEIS2 PDGFA PDAP1 MORC4 RAD21 CNN3 DCBLD1 HSD3B7 RARRES1 CNTN1 ANKS4B FAM110B C11orf86 RAB8A TMEM47 PPP4R1 HMGB2 GINS2 ANXA8L1 CD24 SORBS3 MAMLD1 STK32B SUV39H1 LMO7
KIRREL3 GLIS3 TIMELESS ZBED2 SPOCK1 MPRIP HRNR SCARA3 TSEN54 EML1 MNS1 ATG16L1 STXBP6 CARD11 SYT13 FAM133B FMNL3 UIMC1 EPB41L1 NPY4R2 SOX9 SEPTIN9 RPS27L EMC8 HNRNPD
KIFBP NARS2 TMC5 MT1F INO80 PRR15 INCENP PKN2 HAUS7 SNX17 NRF1 ANAPC2 CTNNBL1 KIF12 RNF157 LTBP3 PEAK3 KIF4A NGEF RNPS1 ORC6 CCNB2 MED29 GPD1L HOOK1
ZDHHC6 EPCAM KSR1 ACSS1 APBB1 CSRP2 PROC MYO1B HNRNPDL ANTKMT BICC1 ITGA4 ERC1 KCNH8 BAZ1B CCDC198 MAGEA6 ENKD1 CCDC85A PLCB4 POLD1 HNRNPA2B1 KRTAP5-1 ZMIZ1 KCNH3
UHRF1 HMBS RHOU NUP107 PTPRK LARGE2 HMGN1 UACA MYO15B MNX1 CAVIN3 WDR18 CXCL1 MEF2C INTS11 SULF2 SLC22A3 PAQR9 CHAF1B SMYD4 MAML1 ZIC3 NKAIN4 NKAIN3 ZNF688
RABL6 ZMAT4 NUSAP1 MYO1D CLVS1 TRIM31 CWC27 HLX HIRIP3 THRA CEP192 C1QL4 TFAP4 SF3B3 SPC25 PDE3A C1orf116 RHBDL3 ZCCHC14 SMC1A PRPF8 BTBD2 SIPA1L1 MITF RNF212
KIF20A SOX2 RNASE12 MST1R EPS8 NIPAL4 PXDC1 ADCY1 THRAP3 FOXRED1 RAB15 DBNDD2 ARL6IP4 SLC25A29 PPP2R3B ZNF326 EIF1AY ZNF860 ANLN MCUB FBN2 ECE1 NSMCE4A SMKR1 SPTLC2
ABCG1 CDH2 TNS1 MYO18A SAMD1 NUP85 CAMTA1 ERLN VEPH1 EFHB CFTR NTRK3 C12orf75 HSPBP1 COQ7 TEX48 SAFB SLC27A2 FAM110C DNAJC9 CDH17 IFT81 ANXA11 ASRGL1 CEP170B
TPGS2 TYRO3 PRPF6 DSG2 CZIB THYN1 RRM1 ACMSD BIRC5 NAV1 JADE1 HSPG2 MIS18A LRIG1 SERPINB9 AKR1C3 RTN4RL1 RBBP7 NASP ATP8B1 GLDC FOXL1 NEO1 CACTIN ZBTB38
ZNF319 UGT8 LRRC8C AP1S3 PCSK7 THBD SRC MYOM3 PRIMPOL ESCO2 TYMS TCF7L1 HAUS8 NRP2 PRDM11 HMGB1 AKR1B10 KLF7 FUBP1 FAM120C TJP1 LIMK2 CAV2 DHX33 MKI67
PCIF1 COBL ANK1 TAF6 PRPF38A MARCKSL1 TMEM98 WDHD1 MAGOHB GLYCTK APPL2 MAEA SUN2 DCDC1 TNFRSF19 SH3BP1 RCCD1 SMARCE1 ENTPD2 SCRIB CYB5A INPP5J NOTCH1 LLGL2 MCM6
CCDC92 HS3ST1 SPC24 AADAT CHEK1 FKBP1B SF3B2 COG4 CHST3 GEN1 FN1 CCDC102A RDM1 PSRC1 NPBWR1 SHMT1 RFC3 CDC7 SMARCA5 PABPC4L GLIPR2 F12 DCPS PRKX NCOR1
AMMECR1 POC1A TAGLN2 CPNE1 FSD1 NSD2 SSRP1 MYBL2 PRR5 PAX8 PSPC1 PPP1R21 GUCA2B TMA7 CLTRN NDE1 CRYM KHSRP BCAM LHX1 IGFBP1 RBBP4 CLMN TCP11L1 PLXNB2
ADD2 CPNE4 TAFAZZIN VAV2 NCKAP5 MICAL2 EVC F5 SH3RF2 POLR2C TUBA1B TTC7A GLIS2 ADCY9 REV1 ID2 BTBD7 CRB3 ARRB2 IGFBP7 GNB2 ELFN2 FGFR1 TUBB MYD88
PLEKHG3 ARL6IP1 BORA CCAR2 IGFBP4 MAGEF1 HNRNPR MCRS1 SRSF4 LMNB1 TUFM CAV1 GLI2 CALM3 SLC17A3 ADH1C TRAPPC9 HNRNPC GFRA1 SAMHD1 B4GALT4 HJURP EPHA4 CDCA3 SMC6
CCNF BCL2L12 MEAF6 NSMCE1 TRIM28 BRD3 SMIM44 RMI2 SRSF7 RFC4 FCHO1 DNAAF5 DNAJC22 RCC2 FOXQ1 TPD52L1 MTHFD1 TENM3 NOTUM REEP4 MTCL1 HNRNPA3 HAUS1 SNRNP25 MAP2K6
MAP7 GRK6 TUBB4A SNX7 ATP1A4 KIF18B PACS1 AGRN MRPS34 PAX7 CAVIN2 KIFC1 TSPAN18 PRR33 MRPL40 CADM4 RNF19A ASL AGMAT POLD3 SMAGP SMAD6 MAP4K4 MAGI1 OCLN
DDB1 LIMCH1 NDC80 HOXA3 ZNF853 SLPI P3H2 MISP MIS18BP1 DLGAP5 ADCY7 TK1 MYCBP CAMKK1 CDC20 E2F8 VWA5B2 PDZD8 SHPK DDX60L BCL7C CNOT3 ARF5 TRPA1 EDC4
PALLD PARD6A DNA2 STMN1 RASGEF1A ANAPC5 RTN3 DHFR IFT25 PTPRU NID2 GMDS SYT12 ZFY IGFBP6 NHSL3 COPS6 TMSB4Y BLMH EHF MYO9B AGFG2 RPS6KA1 CDC42BPG SFXN2
RFC2 COL4A2 FSTL1 UPK1B SLC2A4RG PTPRA CARHSP1 SEMA3F SLC22A5 PLCL2 CASZ1 HCFC1 PRPF4 TGFBI RBM17 TMOD3 DOCK9 TACC1 PHYHIPL PKDCC ASF1B COQ2 LFNG ASAP2 BAAT
TGFA PITX1 MED16 RFWD3 CDCA7 KDM1A SNRPF CTBP2 ITGA11 NUP62CL PLEK2 MFSD6 EFNB2 NAV2 GPRIN2 SERPINA6 KRT8 NBEAL2 ZWILCH IGFLR1 TLE3 MRTFB CAMKK2 PAF1 TRIP13
PTHLH SUFU HNRNPUL1 CALM1 SMARCC1 C3 NT5DC2 CDCA7L MYO1E RNF26 NUBP2 H1-10 NAP1L4 DDB2 RBFOX2 CDK2 NUDCD3 ARHGEF39 LAS1L

Gene set: GSE146612 1 V 3 AMIODARONE HUMAN
Study: GSE146612
